Organism: Homo sapiens
Source: Harmonizome dataset Tahoe Therapeutics Tahoe 100M Perturbation Atlas
Set type: drug perturbation
Association: gene-drug perturbation associations by differential expression of gene following drug perturbation
Measurement: gene expression by RNA-seq

Increased expression (84):
PLOD2, IGFBP3, SERPINE1, EXT1, RABGEF1, BAIAP2L1, UBR5, HDLBP, PGK1, PTK2, SRRM2, NDRG1, PHLDB2, THSD4, LAMB3, ASPH, HNRNPC, HMGA2, LOC112694756, EPS8, PLAUR, VCL, FBXO11, CUX1, NCOA3,
LAMC2, LDHA, CANX, AKAP12, RAB1A, P4HA1, PABPC1, ANKRD11, TM9SF3, DDX1, SOD2, SMURF1, PDE4D, PTPRK, ERO1A, FTL, DSPP, P4HB, AKAP9, SLC7A11, LRP1B, GOLGB1, ZCCHC7, EEF2, KMT2C,
ACTG1, HSP90AB1, FMN1, STC1, KIF1B, ENO1, NFAT5, MED13L, FTH1, HLA-B, LRRFIP1, BIRC3, SPTBN1, LOC102724023, MACF1, NIBAN1, POTEF, PPP3CA, JMJD1C, ERRFI1, ELL2, SPAG9, EIF1, RBM25, USP34,
GRAMD1B, PDE10A, LMBR1, DSCAM, ITGA2, PKM, GPRC5A, ATP13A3, LAMA4

Decreased expression (62):
FN1, PTMA, RPS6, ARID2, CD55, GAPDH, CXCL8, HNRNPA2B1, HSPA5, ITGA6, MT2A, TMSB10, HSP90B1, RBPJ, KANSL1, RPS3, ATP2B1, MMAB, ANKRD12, AGAP1, VIM, SBF2, ANKHD1, KTN1, GBE1,
ITGB1, NKD1, IGF2BP2, SLC38A1, RPS8, RBM39, TPT1, B2M, RPLP1, PRRC2C, TPM4, LPP, MAP4K4, EFNA5, RAB7A, YBX3, ANXA2, SEC31A, CD44, ARIH1, CEMIP, PRKCA, PITPNC1, HSP90AA1, MYCBP2,
SLC12A2, ZSWIM6, SLTM, FNDC3B, EGFR, TANC2, USP3, BACE2, TRIO, LMO7, MYO1E, MYO6

Gene list: Relugolix_NCI-H596
Relugolix perturbation in NCI-H596 cell line (Tahoe Therapeutics)
